Organism: Homo sapiens
Source: Enrichr library RNAseq Automatic GEO Signatures Human
Set type: genes differentially expressed between conditions of a GEO RNA-seq study

Up-regulated or higher (250):
AAAS, ABHD14B, ACBD6, ACER2, ADA, ADAMTS7, ADGRL2, ADH1B, ADRA1A, AEN, AHSA2P, AK1, AKR1C2, AL513122.2, ALS2CL, AMZ2, ANKRA2, ANKRD20A9P, ANKRD46, ANXA4, APBB3, APH1B, APLP1, APOBEC3C, ARFGAP2,
ASCC3, ATP5IF1, ATP5MC2, ATRAID, BAX, BBC3, BCL2L1, BLOC1S2, BLVRB, BP-21264C1.1, BTG2, BTG3, BX004987.1, CABYR, CALCOCO1, CALCRL, CCDC28A, CCDC90B, CCNL2, CD46, CDC23, CDC42EP3, CDC50A, CDIP1, CDK5RAP3,
CDKN1A, CES2, CHST2, CITED2, CLUL1, CMBL, CNTN5, COL10A1, COL1A1, COPG2, COQ5, CPB1, CSTA, CTNNA3, CTSF, CXADR, CYFIP2, DDB2, DDIT4, DENND4A, DGKA, DKK1, DNAI3, DNAJB2, DNAJC1,
DNHD1, EDA2R, EI24, EPS8L2, FABP5, FAS, FBXO22, FBXW7, FDXR, FHL2, FXYD1, GALNT2, GDF15, GOLGA8B, GPC1, GRK3, GRN, H1-2, H2BC4, H4C8, HAS2, HECTD3, HERC2P2, HSPA4L, IER5,
IGFBP7, IGSF1, IKBIP, IL21R, IMP3, INKA2, ISCU, IVNS1ABP, KHDC1L, KHDC4, KIAA0319L, KITLG, LAMC1, LCAT, LIG1, LRP1B, LRPAP1, LRRC36, LYNX1, M6PR, MAP2, MARCKS, MDM2, MEPCE, MIB2,
MPC1, MRI1, MRPL15, MRPS18B, MST1, MTHFD1L, MYO6, NADSYN1, NBEA, NINJ1, NLRP1, NT5DC1, NTPCR, OR52K3P, ORAI3, ORMDL1, OSBPL3, OSCP1, OXA1L, PA2G4, PAPPA, PARD6G, PARM1, PCDH18, PCNA,
PDPR, PHLDB3, PHPT1, PHYH, PIDD1, PKD2L1, PLA2G6, PLEKHB2, PLK2, PLK3, PLXNA2, PLXNB2, POLH, POLR2A, PPIC, PPM1D, PPP1R10, PPP2R1B, PPT2, PRKX, PTCHD4, PTPRU, PTX3, RARS1, RASD1,
REV3L, RGPD6, RHOT2, RMDN3, ROR1, RP11-241F15.1, RP11-467J12.4, RP11-598P20.5, RP11-611O2.3, RPL13, RPL18A, RPL27A, RPL41, RPLP1, RPLP2, RPS19, RPS2, RPS20, RPS27L, RPS28, RPS6, RPS7, RRM2B, RSRP1, SESN2,
SIPA1L2, SLC12A4, SLC25A15, SLC2A3, SLC35A5, SLC39A10, SLC39A6, SLC6A6, SMIM10L2A, SNRPN, SNX18P3, SPATA18, SPRYD4, SRSF5, SSTR1, STARD4, STOM, STX16, SULF2, SYPL1, TAP1, TENT5A, TM7SF3, TMEM143, TMEM200A,
TMEM254, TMEM68, TNFRSF10A, TNFRSF10B, TNFRSF10C, TNFRSF10D, TNXB, TRANK1, TRIAP1, TRIM22, TRIM35, TRIP6, TSPAN11, TXNIP, TYMS, TYRP1, VWCE, XPC, YBX3, ZDHHC6, ZMAT3, ZNF337, ZNF550, ZNF596, ZP1

Down-regulated or lower (250):
ABHD4 ACAA2 ACACB ACHE ACLY ACSF2 ACSL1 ACSL4 ACSS2 ADAM12 ADAMTS4 ADCY5 ADIPOQ ADIPOR2 AK4 AKR1B1 ALDH1B1 ALDH4A1 AMBRA1 ANGPTL2 ANGPTL4 ANK2 ANKRD33B ANO6 ANXA6
AOC2 AOC3 AOX1 AP3B2 APOL6 ARHGEF6 ARL6IP5 ASPH ASS1 BCAR3 BNIP3L BPNT2 C3 CA12 CA5B CADM3 CALB2 CAPN5 CCDC69 CD96 CDHR1 CFI CHI3L1 CHI3L2 CHRDL1
CHST11 CKMT1B CKMT2 CLIC4 CLMP CMYA5 COL4A1 COLGALT1 CS CYLD DDR2 DIXDC1 DLAT DMKN DTX4 EBP ECHDC1 ELOVL5 ELOVL6 EPHB2 FABP3 FABP7 FADS1 FAM47E-STBD1 FAR2
FASN FDPS FGR FLVCR1 FOXN3 FYB1 GAS2L3 GCSH GDE1 GDF11 GK GLRX GLUD1 GLUL GLYR1 GPAM GPD1 GPNMB GTF2I HADH HADHA HAVCR2 HIP1R HIPK3 HMGCR
HP HSD17B12 HSPA12A HTRA3 HTT IDH2 IDI1 ILRUN IMMT IQSEC1 ITGA7 ITIH1 ITIH5 ITM2B KCNB1 KCND3 KCNK3 KIAA1671 KIF26B KIRREL1 KRT79 LAIR1 LARS2 LBHD1 LBP
LETM1 LIMS1 LIPA LPCAT3 LPL LRBA LRRC8B LSS MARCO MCAM ME1 MEGF9 MGLL MGST1 MMD MME MMP1 MMP15 MTARC2 MVD MXRA5 MYL6 MYOM1 MYZAP NAMPT
NCOA7 NEUROG3 NME4 NPEPPS NR1H3 NRCAM OSBPL11 PALM2AKAP2 PAPOLA PBX1 PC PCNX1 PDE1B PDE3B PDK1 PDK4 PDXK PDZD2 PEG10 PEX11A PEX19 PGM1 PHTF1 PIK3R1 PLTP
PLXNA4 PMEPA1 PPP1R1B PRKAR2A PRRT4 PRUNE2 PSAP PURB RAB30 RAB31 RAD23B RALBP1 RAPGEF1 RNF13 SAA1 SAA2 SCAMP5 SCARB2 SELENBP1 SELENOP SEMA3G SERINC2 SERPINA3 SESN3 SET
SH3GLB1 SH3PXD2A SH3PXD2B SLC22A5 SLC25A18 SLC39A9 SLC7A6 SLCO4C1 SOD2 SORBS1 SOS1 SPON2 SPTAN1 SREBF1 STAT3 STBD1 STON1 SV2A SVIL SYN2 TBC1D16 TCAF1 TENM4 TF TGM2
TIMP2 TMCC1 TMEM164 TMEM268 TRAPPC8 TRPM8 TSHR TSPAN13 TSPAN14 TUB TUBB2A TWF2 TXNDC16 UBASH3B UBQLN1 UCP1 UHMK1 UTRN VKORC1L1 VPS26A WNK1 WWTR1 ZCCHC24 ZNF106 ZNF436

Set: Intergenic Linc-Adal Mature Lentiviral GSE95173 1
Study: GSE95173
